# TMED3

Organism: Homo sapiens
Source: Harmonizome dataset CM4AI KOLF21J CRISPRi Gene Perturbation Atlas
Set type: gene perturbation
Association: gene-gene perturbation associations by differential expression of gene A following perturbation of gene B
Measurement: gene expression by RNA-seq

transmembrane emp24 protein transport domain containing 3.  (NCBI Entrez Gene Database, 23423)

Increased expression (245):
COL20A1, TBX15, CLEC19A, CDKN2B, TMEM100, CORT, MUC5B, DSG4, ARHGAP30, FAM90A1, PCDHGB3, ACVR1C, TMEM151A, CD93, PARP9, ADGRE3, OR52A5, PPBP, HCRTR1, TTC21A, PCDHB9, TNNI2, GRIA2, MID2, TAL2,
GPAT2, ACRBP, RNASE6, VENTX, G6PC2, WNK4, DBH, APOA1, APOA5, THEMIS, RNF39, AIPL1, TRIM74, TRPV5, MOGAT1, F2, LGR6, SLC44A4, AVP, RNF133, TMC8, NLRP7, IL4I1, PNMA6F, RHCG,
GOT1, IFIT1B, ASB2, HNRNPDL, PCP4L1, ABCA9, SYT15, HNF1B, SIM1, PNLIPRP1, AVPR1B, CIMAP1D, MINDY4B, PEAK3, TEX13C, MSANTD5, CFAP119, GK3, PNMA8B, GNGT2, IL16, PCDHGC5, COX8C, PCDHB12, PTPRC,
KHDC1L, PRB2, SCRG1, ACTL8, CYP26C1, NEO1, PLVAP, PANX2, TNFRSF18, CYP2F1, GPR83, FRK, MTMR11, CLDN23, PRRT1, TLR7, DMBX1, TMEM233, PTP4A1, UPK3B, EFCAB3, HKDC1, FIBIN, PTGDS, ANKRD31,
HCLS1, ZXDB, LPAR5, CROCC2, AGXT2, P2RY13, HCK, LYL1, KISS1, AMER3, POTEI, TCIRG1, WDR45B, ANKRD62, CDC20B, HSD17B13, DNAH12, S100A14, HHLA2, KLF1, ERICH6B, INHA, TFAP2E, PCDHGB4, DEFB4A,
TP53AIP1, SLC6A13, SLC52A1, F2RL2, GTF2A1L, SST, KLK3, BIN2, MYH7B, TRIM7, NMBR, SYTL5, TGM2, FAM151A, ADAM12, ANXA8, CNGB1, CLN3, LANCL3, TMEM255A, HLA-DQB1, MYOZ2, PGR, SLC28A1, KLHL1,
MMP3, GPBAR1, CALR3, RPP14, RHAG, MESP1, SULT1C4, CD8B, CACNA2D4, SLC25A34, SLC51B, ARL13A, SNTN, ZGLP1, PRSS33, TMEM150B, CCDC88C, PITHD1, REV3L, LRRC37A, SLC2A4, DPYSL4, IMPA2, CYP39A1, SPTLC2,
AP2S1, COL14A1, RSBN1, RPRM, CCDC106, ABCC5, SSNA1, KHDC4, OXSR1, CAVIN4, NMRK1, PTGES, OXCT2, JAM2, SLC26A3, NIPAL1, ENDOG, RSPO4, SH3BP5L, DDX5, PPM1A, ATP6V1C1, PAK1, SYT12, PGAP3,
PRR14, CYYR1, BKGD, GABBR2, HELZ2, LMO2, TCL1B, CLCN2, OAS3, USH1C, IFTAP, GPC6, SLC25A26, HPS1, CALM2, CSNK2A2, TAF10, SEC61B, RNF146, ABCA5, GSDMD, FLRT2, TRIO, ZNF667, TRIM9,
GXYLT1, ECHDC2, KPNB1, TINF2, HSPA13, DCHS2, ZNF160, NIPSNAP2, IDUA, TMEM11, NAA16, CAB39, RAP1B, PPP1R15B, PITPNM1, AIDA, NPLOC4, HYCC1, MYLK, SPRYD4

Decreased expression (113):
DBP TDRD12 HSD17B3 CST6 SLC14A1 SENP8 CHAC2 ARL3 MYO18B STUM GUCY1B1 ZKSCAN4 ABHD14B ANKRD23 FAM234B ZNF404 C22orf23 LAG3 SHISA3 ACAN KCNK10 SLC49A3 CAMK1G H4C1 LMNTD2
ARMC12 CAPN11 DDX47 ZBTB42 KCNJ2 ASB14 PHYHIPL MYL5 AK4 BOLL MXRA5 SLC36A2 TIGD6 SIGLEC10 NBPF8 SULT2B1 LEKR1 LRRC8D POLN CHGA TFCP2L1 POLRMT LIPT2 PTGR1 MARCHF11
NLGN4X STK4 THAP8 CRYGS SYNPO NANOGP8 TBC1D19 PISD ARHGEF3 RPS21 ACAP2 ITPRIPL2 KLHL12 MYO1E CD74 ZNF565 TTC3 EXO5 PJVK NTMT2 KCNQ4 NME8 GLIS1 MEDAG SMG7
REEP5 CENPF MSANTD7 FN3KRP CLN8 FGF14 MTERF2 RFC1 TARDBP CPAMD8 ANKRD26 POU3F1 DRAP1 CSRNP3 BTG3 ZDBF2 EME1 MYH14 SNX14 PBX2 GATAD1 FAM169A ZNF33B FBXL14 FGFR3
NKAIN4 ZFPL1 ZNF577 TRIM22 PER1 ATPAF2 RAP1A ADAT2 WASHC2C GALNS TRIM32 NDUFA10 TPX2
